# Myeloma Ezh2 Small Molecule GSE57478 1

Organism: Homo sapiens
Source: Enrichr library RNAseq Automatic GEO Signatures Human
Set type: genes differentially expressed between conditions of a GEO RNA-seq study

Up-regulated or higher (250):
AARSD1, ABCD4, ABHD12, ABHD2, ABHD3, ABLIM2, ACSS1, ADAMTS20, AGAP12P, AKAP10, ALCAM, ALG10B, ANKRD10, ANKRD28, ARHGAP26, ARHGDIB, ARIH2, ARV1, ATRNL1, BAP1, BBS2, BCAT1, BMF, BRINP2, BRK1,
C15orf40, CARD8, CCDC88C, CD44, CD79B, CELSR1, CELSR3, CERS4, CFAP44, CGGBP1, CHKB, CHORDC1, CHPT1, CHRM3, CHST8, CHURC1, COG3, COPS7A, COX20, CPEB4, CRISP3, CRMP1, CRYBB1, CSTB, CTAG2,
CTNNA3, CTNND2, CTSA, DDAH1, DDX11, DESI1, DMAC1, DNHD1, DOCK1, DOCK8, DOK5, DOK7, DPP10, DSG1, DUXAP8, DZIP3, EID1, EMB, ETFB, EXD2, FAAH2, FAM149A, FES, FGD4, FLNB,
FOXM1, GALNT6, GBA2, GPR137B, GRAMD4, GREB1, GSE1, GSTP1, GUF1, GVINP1, HDAC6, HEMK1, HEXA, HLA-A, HSBP1, IDH2, IFFO1, IFRD1, IGF1, IGFBP6, IGLC1, IGLL5, INAVA, ITGA8, IVD,
KDF1, KLF12, KLHL29, KLHL6, KRT81, LCP1, LGALS8, LIG4, LIMD1, LINC02693, LPXN, LRPAP1, LTB, MAGI2, MAN2C1, MAPDA, MCF2L, MCRIP1, MCRS1, MEI1, METAP2, MIB1, MICALL2, MOCS1, MRPS33,
MRPS35, MYADM, MYO5A, MZF1, NCKAP1L, NEURL4, NHERF2, NKAIN2, NSD2, NUDT16, OBSCN, OGDH, P2RX7, PARM1, PCNX2, PDCD6IP, PDE1B, PDHB, PGBD4, PHC1, PIF1, PKP2, PLXNA4, POLL, POU4F1,
PPP1R26, PPP2R2B, PTPN7, PTPRCAP, PTPRS, RAB37, RAB3B, RALGPS2, RBM5, RCAN2, REEP1, RNF123, RPS6KA2, RTL6, RTRAF, SATB1, SCN9A, SCO1, SERPINI1, SERTAD4, SETDB2, SGK1, SH3YL1, SHC2, SHISA5,
SLC16A10, SLC26A6, SLC30A9, SLC39A9, SLC6A15, SLFN11, SLITRK5, SMIM20, SOAT2, SORBS2, SOX21, SP140L, SPINT2, SPPL2A, SREBF1, SRSF5, ST6GAL1, STK36, STT3B, SUGT1, SYNJ2BP, SYNM, TARBP1, TBC1D1, TDG,
TM9SF2, TMC6, TMEM38A, TMT1A, TPBG, TSPAN3, TSPYL4, TTC23, TXNIP, UBE2E1, UBP1, UPF3A, UQCRC1, USP19, UST, UTP14C, VAMP8, VHL, VSIG10L, WNT10A, YBX3, ZIC1, ZIK1, ZNF141, ZNF175,
ZNF264, ZNF266, ZNF28, ZNF287, ZNF302, ZNF32, ZNF320, ZNF518B, ZNF530, ZNF543, ZNF549, ZNF569, ZNF57, ZNF606, ZNF655, ZNF671, ZNF701, ZNF707, ZNF708, ZNF714, ZNF736, ZNF772, ZNF862, ZNF93, ZSCAN18

Down-regulated or lower (250):
MICAL3 PEA15 PRR13 PHF6 DDX20 DLG3 CKS1B POLK UBE2A ZMYM2 GNAI3 WDR7 VANGL1 TBX18 DTX4 SOCS6 MSH2 EXTL3 NEDD4L POP1 BCL9 CHST15 HSPA9 DTL FAM171A1
TFDP2 PPA1 SEPTIN11 SNX29 PSAT1 NQO1 DCTD ANXA7 DUSP23 ME1 STK26 ACTG1 SAP18 SSTR3 MCMBP CCP110 VMA22 AP3M1 EMP3 SULF1 UBQLN4 PHF13 ATF5 CDK4 CYB561D1
PSRC1 DUSP16 ATP11C RPL41 GGA2 ECHS1 CRIP1 PSMB4 TONSL ARHGAP15 SORL1 NUAK1 TRIM72 MSH6 SMARCC2 ANKRD27 DYNLT3 VEGFA SPTY2D1 KIFBP DGKG RTTN PPFIA3 THOC7 ADGRL3
AHCYL1 ATP5MC2 PPIF ARNT CAPZA1 TLL1 FTH1 NACA TIMELESS GDF11 GMCL1 LACC1 HLTF TRIP12 PIP4K2C BCL2 RAPGEF6 GNG7 SLIT1 DOK1 GUCY1B1 MCM6 PSMA8 SYTL3 ADAM23
CHRNA1 TMEM64 HSPA1B DCTN2 GNB1 OAT TMEM167B ERI1 RARG TGS1 TAL1 PPP1R3B VRK2 TRIM33 TNFRSF10D PSMA5 EIF5A2 ZBTB39 PKMYT1 HSPB1 BUB1 DPF3 RPL36A NARS1 KLF7
ANO5 RUNX1T1 ITGB5 LMNB1 RNF41 PHTF1 EED ESCO2 FAM167A SARS1 MAN2A1 CBX4 HIKESHI UBL4A SHMT2 MBNL1 MAN1A2 MATN2 SLC61A1 ACOT7 AZIN1 DYM AUTS2 RAP1A DPYSL3
RNGTT SFMBT2 PIGN NECTIN1 PTGER4 NRAS NOTCH1 MCM10 SLC44A1 INPP5D SLC12A7 IKZF1 AIFM2 LRIF1 ESYT1 ZNF280C CSDE1 HPRT1 ARL6IP6 GFPT1 H1-2 IGKV1D-37 CNOT6L PRUNE1 HAUS1
CCDC59 SF3B4 SEMA6D EPB41L1 GUCY1A1 COPA ST8SIA2 GPT2 CLIC2 ANAPC1 CDIP1 TXN NEMP1 TGFBR2 ACSS3 ZNF804A LAGE3 NFE2L2 SYT1 PAQR4 XPO4 AGPAT2 ADAM15 ZNF687 CNNM4
PCBP2 STRIP1 ATL3 PDK1 LRIG3 PTPRM KLF10 FAM168B RSBN1 TMEM127 SLC35D1 IRF4 CFAP97 VPS4B ELL2 ME2 TFCP2 HGSNAT DIAPH1 SLC16A1 ATAD2 WEE1 TXNL1 ABCA2 LDAF1
ADCY7 PTER BLOC1S1 ZNF275 ARL4C NKRF SLF1 CDT1 DEDD MYB ADAR SPRED2 CCNI2 CDK2 PACS1 ABCG2 LTBP4 ADNP2 RNF103 SNRNP25 DSCC1 SRGN ORC1 KLHL21 RPS20

Study: GSE57478
